Highly Lowly Metastatic Pdxs GSE138248 1
Homo sapiens, Enrichr library RNAseq Automatic GEO Signatures Human

Study: GSE138248
Set type: genes differentially expressed between conditions of a GEO RNA-seq study

Up-regulated or higher (250):
ABCA3, ABCB4, AC005477.1, ACSM6, ADSS1, AHRR, AK7, AKR1E2, ALDH1L1, ALDH3A1, AOC1, AP1S3, APLP1, APOBEC3D, ARHGEF17, ASB4, ASIC3, ATP13A4, ATP1A3, ATP6V1D, AXL, BANK1, BARX2, BCL2L10, BCL7B,
BFSP1, BOLL, BUD23, C18orf32, CAV1, CAV2, CBX6, CCDC110, CCDC126, CCDC181, CCDC88A, CDK6, CDKN2A, CDKN2B, CFAP43, CGRRF1, CHI3L2, CHRM3, CINP, CLBA1, CLCN4, CLIP4, COPS7A, CPNE8, CPSF2,
CREG2, CRPPA, CSGALNACT1, CSPG5, CSRNP3, CST3, CTSC, CXCL8, CXCR5, DENND2C, DNAH2, DNAJB9, DNAJC12, DNAJC6, DPYD, DSTNP2, ECI2, EEF1B2P3, EFNA5, EIF2B2, EIF2S2P3, EIF4A1P10, ELOC, ENTPD3, ERMN,
ETV5, FAM169A, FLT1, FNIP2, FOXC1, FOXP2, FOXRED2, FRAS1, FRMD5, FRMD8, GDAP1, GNA12, GNA15, GNB5, GPAT3, GPM6A, GRB10, GSDME, HCLS1, HDAC9, HEG1, HGD, HPGD, HSP90AA2P, HSP90AA4P,
HSP90AB3P, HSPA4L, HSPE1-MOB4, IL18, IL20RB, IQCN, ITGB8, JCAD, KATNAL2, KCNMB4, KPNA7, KRT10-AS1, KRT14, KRT15, KRT16, KRT6A, KRT6B, KRT8P31, LGI2, LGMNP1, LMO7DN, MAOB, MATCAP2, MCFD2, MEIS2,
MEPCE, MGAM2, MID2, MINAR1, MMP7, MOCOS, MSLN, MSRB2, MTG2, MTMR9, MTO1, MTUS2, MUC5AC, MYRIP, NAT16, NOM1, NOTCH3, NUTM2A, OPN1SW, PALS2, PCDHB9, PDE10A, PDE4C, PDGFA, PFN2,
PGBD1, PI4K2A, PIGW, PIK3AP1, PLAAT1, PLAG1, PLSCR4, PMEPA1, PNMA2, PON3, POR, POTEF, PPARGC1A, PPM1L, PRCP, PRNP, PRX, PSAT1, PTPRN2, QNG1, RAB7B, RASSF6, RDH10, RGCC, RP11-1070B7.1,
RP11-344P13.3, RP11-463D19.2, RP11-529K1.3, RP11-544M22.13, RP11-64B16.2, RP11-886H22.1, RP13-1032I1.10, RP4-539M6.19, RPSAP48, RTL8A, RWDD2B, S100A2, SAMD4A, SCAND3, SCPEP1, SELENOP, SERPINA5, SERPINB5, SLC6A14, SLC7A11, SLC9A7, SLC9C1, SLFN5, SMAD2, SMIM14,
SMIM31, SMOC1, SNTB1, SNX22, SNX8, SOD3, SOSTDC1, SOX8, SPATA32, SPECC1, SPINK5, SPTSSB, STK31, STRIP2, STYXL1, SUPT3H, SYNE3, SYT1, SYT8, TAF8, TBL1X, TCN1, TECPR2, TFAP2A, TFF2,
TIGAR, TMED3, TMEM106B, TMEM192, TMOD1, TNFRSF11B, TPMTP1, TUBBP1, TXNL4A, U47924.6, UBASH3B, UBD, VSIG10L, WNT7B, YBX1P10, ZBTB42, ZBTB46, ZKSCAN5, ZMAT1, ZNF114, ZNF34, ZNF532, ZNF860, ZNHIT1, ZSCAN12P1

Down-regulated or lower (250):
AADAT ABCC5 ABHD13 AC093838.4 AC243687.1 ACOX2 ACSL6 ACTG1P10 ACVR2A ACYP1 ADAMTS9 AGAP12P AHI1 AKR1B10 AL513412.1 AMD1 ANKRD10 ANKRD18A ANKRD23 ANKRD36 ANKRD36C AP000769.1 APOBR ARGLU1 ARHGAP44
ARHGEF40 ARID5B ARMC2 ASF1A B3GNT8 C9orf72 CACHD1 CALCOCO1 CAPN13 CARD16 CC2D1A CCDC120 CCNH CD164 CD24 CDC16 CDCA4P4 CDHR1 CDK3 CEBPA CEP57L1 CERS6 CHAD CLK2 CNNM4
CORO1A CRIM1 CRIPTO CRYBG1 CTAGE15 CTBP2P8 CTC-448F2.6 CYP2B6 DGKH DIO3 DIP2C-AS1 DNAH1 DOCK11 DQX1 DYNLT2 EPB41L2 EPC2 EPDR1 EPHB1 EPHB3 ESRP2 ETS2 FAM110C FAM234A FBXO34
FMNL2 FOXD2 FOXO3 FREM1 FUT3 FZD5 GAPDHP42 GATM GPC4 GPR160 GRIN2B GTF2H2B H1-3 H2AC20 H2AJ H2BC18 H2BC19P H2BC21 HAAO HEBP2 HECA HMGB2 HNMT HOXB3 HOXB4
HOXB5 HOXB6 HOXB8 HOXB9 HSF2 HSPA1A HUNK IFT172 IHH IL22RA1 INPP5D IRS2 ISM2 ISY1-RAB43 ITM2C JAG2 KANK1 KCNJ13 KCNK12 KIF13A KLF7 LBR LENG8 LINC03124 LRATD1
LRIG3 LRRC31 MAPK8IP3 MARCKS MBIP METTL17 MTRNR2L13 MYCN MYO1A NDRG2 NES NEURL1B NLRC5 NNAT NPIPB3 NR1I2 NRARP OAF OSBPL7 OSGEP PAIP2B PCDH20 PCDHA6 PCDHB13 PDZK1IP1
PGAP1 PHF10 PHLDB1 PKD1P1 PKD1P5 PLA2R1 PLCB4 PLEKHG5 PLIN2 PNISR PNN PREB PREP PREX1 PRKD3 PRLR PROB1 PRPF40A PRSS8 RAB11FIP3 RAB20 RAVER1 RAVER2 RFXAP RIF1
RIPK3 RNASET2 RNF44 RP1-309K20.6 RP1-4G17.5 RP11-111H13.1 RP11-1212A22.1 RP11-1277A3.2 RP11-175P13.3 RP11-345I18.4 RP11-380G5.3 RP11-383G6.4 RP11-473O4.1 RP11-574F21.3 RP11-673D15.9 RP5-862P8.2 RXFP4 SACK1A SCML2P1 SDR39U1 SELENBP1 SEMA4C SEPTIN6 SLC16A9 SLC28A3
SLC7A6 SLC7A8 SMTN SOWAHC SPRY2 STAM2 STARD5 STRADB TAGLN2P1 TAMM41 TATDN2P2 TBC1D3I TCEA3 TEAD2 TLN2 TLR4 TMC5 TNFRSF19 TP53I11 TRABD2A TRIM60P14 TRMT11 TSPYL4 TTC32 TTLL3
TUBE1 TUBGCP3 TXNIP VANGL2 VIPR1 VWA5A WASH5P WASH7P ZBTB26 ZCCHC24 ZFP36 ZFP62 ZNF217 ZNF219 ZNF354B ZNF514 ZNF552 ZNF577 ZNF613 ZNF615 ZNF649 ZNF66 ZNF841 ZRANB2 ZUP1
